# 7d MTZ

Organism: Rattus norvegicus
Source: Enrichr library TG GATES 2020
Set type: genes differentially expressed in rat or human cells and tissues after a compound
Resource: https://toxico.nibiohn.go.jp/english/

Genes (625):
Rimklb Cdc34 Cmbl Noct Rpl7 Gucd1 Gpx2 Polg2 Tle1 Cdc20 Snx19 Slc25a12 Slc19a2 Gabrg1 Zfp36l1 Gclc Ugt2b1 Pde9a Dab1 Arhgap24 Pds5b Tbc1d22a Tmem205 Gas6 Mical3
Gpr4 Srxn1 Entpd5 Akr1b15 Aspg Nudt4 Gm2a Dsc2 Sox4 Ugt2b34l1 Erbb4 Dhfr Tgm2 Klf9 Tln2 Svil Cdkn1a Mgst2 Prkag2 Osbpl1a Krtdap Slc22a8 Prkcz Slc43a1 Cd200
Maf1 Tep1 Hmmr Hsd17b11 Wdr3 Rhoxl Insig1 Tacc3 Atp11c Tmem64 Pclaf Mdfic Ssbp2 Ptgr1 Chka GM10698 Pcdh18 Gfpt2 Rnf128 Cenpu Hsph1 Ccna2 Prss27 Slco1a6 Me3
Ccdc85b Arsi Ugp2 Top2a Plek Ndc1 Sdc1 Slc26a1 Herpud1 Spc25 Parp4 Ipo5 Rpl12 Pelo Cdk1 Ghrl Esrrg Thoc5 Stk36 Hhex Nmur1 Hsd17b2 Armc9 Hint3 Slc25a10
Nox4 Ca3 Plcxd2 Marveld1 Depdc1 Ccnd1 Aurkb Il33 LOC257642 Gabarapl1 Sfxn1 Hccs Rnf207 Ip6k2 Letm1 Kif11 Kcnd3 Fkbp4 Retreg1 Ophn1 Rhob Adh1c Tceal8 Zfp878 Chodl
Edil3 Tmem11 Gyg1 Nupr2 Btg1 Ankrd60 Gsr Smc4 Idh2 Serpinb6a Macrod1 Uroc1 Gstm1 Gsta3 Sec22a Mga Sptbn2 Glyatl2 Otub2 Ldhd Adh7 Whr1 Sh3bp5 Fpgs Hes1 Ddit4
Slc25a48 Mthfr Cntn4 Sec61a1 Cpt1a Tm9sf4 Fam221a Kalrn Plin2 Trappc6a Abcc2 Psat1 Wwox Ces1c Pdcd4 Slc66a2 Gclm Ildr2 Lpcat1 Cavin3 Orai1 Acot2 Net1 Tas2r114 Rnasel
Mreg Tcea3 Capns1 Cdh11 Irs2 C18h5orf63 Ptgr3 Tbc1d9 Aldh1l1 Pklr Slc22a23 Syne2 Selenbp1 Sult2a6 Serpina4 Apol11a Bcl6 Slc22a4 Tmem150c Kmo Rplp0 Mpped1 Ehhadh Trhr Csad
Tc2n Rin2 Cenpf Smco4 Ptprcap Plekhb1 Sbspon Mki67 Igfbp4 Stac3 Bdh2 Fastk Slc17a1 Pink1 Atosa Gpx4-ps2 Adss1 Pgpep1 Cyp2c23 Mrps33 Gstt1 Reep6 Ddc Apbb3 Dnmt3a
Epha4 Gnpnat1 Stbd1 Ech1 Tbc1d14 Ttk Il6r Galk2 Epcam Gpt2 Gbp7 Albfm1 Cyb5a Tmpo Slc26a8 Pgrmc1 Hdac11 Ppp3ca Aamp Ulk2 Synrg METTL7A1 Ccnb2 Ect2 Lrrc61
Cldn18 Adamts10 Ndnf E2f8 Slc30a3 Slc22a7 Nupr1 Mat1a Il1rap Epha3 Fam227a Grm8 Kxd1 Hnrnpa1 Thbd Nat8 Aldh1b1 Zfas1 Acsf2 Xbp1 Slc7a5 Akr1c14 Gcdh LOC102547322 Wnt11
Nampt Ebag9 Oprpn AKR7A5 Cks2 Cst8 Cyp3a9 Cenpw Ccnb1 Nqo1 Fam89a Ccdc125 Sema5a Ube2ql1 Fem1b Slc4a4 Lima1 Slc38a2 Pdp2 Dynlt3 Man2b1 Epc2 Cebpz Igdcc4 Pkp4
Grin2a Cryl1 Snrnp25 Pla2g12a Rasgrf1 Jmjd1c Kif20a LOC102552970 Lonp2 Cdca3 Scn1b Cyp3a23-3a1 Rprm Dhrs1 Crybg3 Ca2 Ccdc117 Apoa4 Osbpl11 Cops3 Ftcd Cyp2j3 Ppp1r3d Obp3 Aqp8
Lect2 LOC100909928 Vps16 C10h17orf58 Apoa2 Adcyap1 Orm1 Echdc3 Fbxl17l1 Ephx1 Mmd2 Foxo3 Fads1 Efhd1 Tmem106b Bpifa2 Cdkn3 Serpina3n Pbk Inka2 Lrp3 Slc22a19 Gas5 Zmiz2 Nrbp2
Mme LOC501038 Cyp8b1 Chic1 Cpne8 Racgap1 Ugdh Nfasc Cdh2 Rapgef5 Tnfaip8l1 Id2 Hsp90ab1-ps23 Fchsd1 Elf1 Hspb8 Pccb Oprm1 Slc24a4 Stx2 Asns Zpr1 Papss2 Tppp3 C2cd2
Oaf AK3L2-PS Pnrc1 LOC100909904 Abcb1a Fitm2 Cyfip2 Ube2c Mmut Ugt2b7 Ociad2 Depdc5 Zxdc Sack1d Nol6 Sslp1l1 Atp23 Tob2 Nherf2 Cdc42ep3 Map4k4 Adam15 Zfp385c Rabep2 Sccpdh
Abcc3 Adh4 Tmem252 Olr1500 Cops7a Psmg4 Ly6al Xpnpep2 Atp8b1 Tob1 Apmap Pls3 Bet1 Trpv1 Xiap Knstrn Fdx2 Ces1e Pdzrn3 Kynu Adgrg2 Cyb5r3 Acsl4 Foxh1 Rbp1
Bscl2 Trpv5 Idnk Chst3 Ces1d Eif4ebp1 Dnajc6 Lyplal1 Ncapd2 Fgf1 Nr1i3 Ogfod2 Abhd2 Defb19 Me1 Prrt1 Edem1 Cd14 Gstm7 Rab40b Neurl3 Afmid Taco1 Asph Casp7
Csn1s1 Elapor1 Lurap1l Dipk2a Gulo Lamb3 Mapk9 Ppm1k Hyls1 Rpl22 Wdfy1 Pf4 Lypd6b Meox2 Pcp4 Ppm1l Nap1l5 LOC100911506 Cept1 Myocd Tfap2b Zfp518b Mup4l1 Maged1 Zic3
Vom1r101 Hprt1 Acbd5 Anxa4 Egr1 Bloc1s6 LOC102554507 Dtna Fgf6 Mmd Oprk1 Cebpd Mlxipl Grm1 Rnd3 Camsap1 Prl8a2 Hfe Usp20 Klhdc7a Fmo2 Pyroxd2 Pdgfrb Dnaja1 Dpt
Decr1 Atl3 Acad8 Vash2 Zmym4 Mgp Plk1 S1pr2 Lox Galc Dmgdh Pparg Ccr3 Slc25a25 Fkbp8 Slc25a39 Dap Micu2 Chpf2 Ddhd1 Mt2 Htatsf1 Abhd14b Gstm4 Prps2
Copz2 Prkaa1 Slc50a1 Crygd Rcan2 Bcl2l12 Ccng2 Chmp4c Dlgap5 Rab38 Atp5if1 Plaat1 Sardh Plbd1 Serpina6 Chrna1 Lipe Cop1 Aox1 Otc Nap1l3 GM4961 Gstm3 Ifrd1 Prc1
Avpi1 Pde4b Bmf Cntn3 Pcdhb21 Slc13a5 Cimap1a Gstp1 Chd1l Gstm2 Gsta4 Mertk Homer1 Cth LOC102546992 Pan3 Adam22 Andpro Aurka Nt5e LOC100910558 Ammecr1l RT1-T24-4 Slc44a1 Sgk1 Fjx1
Pik3c2g Csrp1 C11h21orf91 Cfd Veph1 Smlr1 Gstt3 Urgcp Cep295 Ca5a Cd320 LOC102555751 Sqor Ptger3 TCPM1 Cacng2 Gabrd Tapbp Dsg2 Hpd Vwa8 Foxc2 Akr7a3 Kng2 Ano7
Foxe3 Lrig1 Slc17a3 Sall1 Ddx50 Bub1 Akr1d1 Gsta1 Pepd Tspyl4 Dcx Aldh1a1 Pcbp4 Kcnma1 Nusap1 Dgkk Agpat2 Steap3 Tasor Lgals3 Phgdh Kif23 Proser2
